Set: BRD-K06593056_-666_HEPG2_6.0_h_20.0_um
Species: Homo sapiens
Database: Harmonizome dataset LINCS L1000 CMAP Signatures of Differentially Expressed Genes for Small Molecules
Set type: small molecule perturbation
Association: gene-small molecule associations by differential expression of gene following small molecule perturbation
Measurement: gene expression by L1000 assay

Increased expression (23):
- MT1M (metallothionein 1M)
- TFAP2B (transcription factor AP-2 beta)
- MME (membrane metalloendopeptidase)
- ARHGEF2 (Rho/Rac guanine nucleotide exchange factor 2)
- MT1H (metallothionein 1H)
- MAP1B (microtubule associated protein 1B)
- DUSP5 (dual specificity phosphatase 5)
- TSC22D1 (TSC22 domain family member 1)
- 1060P11.3
- RUNX3 (RUNX family transcription factor 3)
- MT1E (metallothionein 1E)
- TES (testin LIM domain protein)
- MT1G (metallothionein 1G)
- MT1HL1 (metallothionein 1H like 1)
- TXNRD1 (thioredoxin reductase 1)
- IFI16 (interferon gamma inducible protein 16)
- DDIT4 (DNA damage inducible transcript 4)
- MTHFD2 (methylenetetrahydrofolate dehydrogenase (NADP+ dependent) 2, methenyltetrahydrofolate cyclohydrolase)
- NELL2 (neural EGFL like 2)
- CEP57 (centrosomal protein 57)
- PLCB3 (phospholipase C beta 3)
- HERPUD1 (homocysteine inducible ER protein with ubiquitin like domain 1)
- PRDX4 (peroxiredoxin 4)

Decreased expression (26):
RHOB NGRN GPX3 ID1 AKR1B1 GJA1 KIF20A PTP4A1 TLR4 KIF23 POSTN SDC2 H2AX PLK2 TRAPPC3 SCD CDC25B IDI1 KAZN CCNE1 PLK1 TRIM29 CCNB1 UBE2C CENPA
H1-10
